# SRF MUT MOUSE GSE1948 CREEDSID GENE 1400 DOWN

Organism: Mus musculus (genes given as human orthologs)
Source: ChEA3 benchmark signatures
Content: genes that go down after a single transcription factor is knocked out, knocked down or overexpressed (GEO study)

Genes (311):
MTHFD2, LDHB, PPDPF, EIF3L, PPP2R1A, KLF10, TRH, RPL28, ZFP42, GARS1, NDUFB11, HNRNPH1, MT2A, SPAG7, ABCF1, ABCE1, PARP1, CNOT1, FGF4, NDUFA2, ARL2BP, CAD, SNRPC, PSPC1, WDR74,
PRPF19, GLRX3, U2AF1, SYNGR1, AARS1, IER2, ARGLU1, NOP53, USE1, DNAJC8, DYNC1H1, RPL10A, EEF2, RRM2, STOML2, GNL3, MYBL2, H19, DDX5, SWI5, ANAPC5, C12orf57, UHRF1, CHERP, CLPP,
SRSF5, CCT3, MRPS18B, EIF3G, SAE1, QDPR, EWSR1, LAPTM4B, DNPH1, GTF2I, TKT, ANP32B, SF3B5, GRK6, NUTF2, ECT2, NUCLEOLIN, RPS10, VPS28, LRPPRC, CDC20, EEF1A1, TSR1, SHKBP1, PRMT1,
CKS2, HNRNPM, DDAH2, SET, NHP2, DCAF13, HINT1, COG6, FLNB, BTF3, SRSF2, MYL12B, GPS1, DTYMK, CKAP2, RPS27A, ORC6, GDF3, FBXO15, TSC22D1, PRDX6, CD24, PFDN6, VARS1, MSH2,
PSAT1, IARS1, MARCKSL1, NDUFS6, PHC1, PTMA, PCBP1, SENP3, APEX1, DDX21, PSMB1, PRC1, H2AZ2, ADH5, RNPS1, PSPH, BAX, TIMM23, PLP2, TNPO3, BANF1, COX7C, POLD2, AHCY, MRPS24,
NUP54, BANP, NDUFB7, NR0B1, ATP5PO, HAT1, HMGN1, BZW2, UBA2, NOP56, EIF3D, DHX16, ANKRD10, CYTH2, GSTA4, NFYB, ATP5IF1, DPPA4, PIM1, TUBA1B, PPP2R5C, DPY30, PHF5A, RRS1, CDC37,
CDK4, POU5F1, RPS28, DSCAML1, MCM7, GPX4, HSPA9, TRIM28, RPL19, SYCE2, DMTN, UTF1, PLTP, LAPTM4A, ATP5F1A, PMM1, USP10, PSMD7, UQCR10, SNU13, SIVA1, PNRC2, MCL1, SNRPG, LSM2,
FNTA, MRPL23, NT5DC2, SGK1, RPS12, UTP14A, HMGB2, RABAC1, MAF1, SUGT1, NOP10, LSM7, RAN, SLC29A1, PCNA, MRPS34, TIMM13, SLC25A5, MCM5, TCOF1, PFDN2, SINHCAF, EIF3K, CISD1, EIF4EBP1,
DTL, GPN1, GAR1, NME3, ATF4, GLDC, MRPL15, CTPS1, TUBA1A, PRDX1, UBR7, CYC1, MOV10, FN1, EMC8, SNRPA, EED, NASP, CNBP, TGIF1, DHX30, LSM4, YBX1, UBE2S, TNPO2,
COPS3, CSRP2, NDUFA7, HDGF, NAP1L1, MT1A, NDUFA11, SNRNP25, CNPY2, SHMT1, CCNF, RNF10, SNHG1, SLC7A5, GTF2F2, UQCRC1, MARS1, CHCHD10, CLNS1A, POLD1, FKBP4, SF3B6, SLC3A2, TRIM27, POLR2E,
YIPF4, RPA1, SLC7A7, PHB2, CDCA4, AIMP1, EIF4A3, PHGDH, GTF2H4, RPL36, SNRPD2, CCNB2, CDCA7, TMSB10, RPL13A, SSRP1, IMPDH2, UQCRQ, TUBA1C, PDHA1, DDB1, CCT5, PDK1, LARS1, GSTT2,
UBB, IFITM2, ASNS, PKM, H2AX, RPL37, CDK1, PPP4C, STMN1, NISCH, SOD1, IMP3, SRM, SUMO3, TOMM5, DDIT4, PARK7, SARS1, TIMELESS, NDUFV2, IGFBP2, PSMD4, PSMG1, RPL13, BCAT1,
XPO7, UQCR11, NDUFV1, MCM2, PIM3, CKS1B, CDCA8, GART, MRPL24, CCT4, HNRNPL
